# CPC014 PC3 24H-a3145-10.0

Organism: Homo sapiens
Source: Enrichr library LINCS L1000 Chem Pert
Set type: genes differentially expressed after treatment with a drug or compound
Resource: https://clue.io/

Up-regulated or higher (3):
- ITCH (itchy E3 ubiquitin protein ligase)
- DCAF11 (DDB1 and CUL4 associated factor 11)
- CBFA2T2 (CBFA2/RUNX1 partner transcriptional co-repressor 2)

Down-regulated or lower (3):
CD209, CDKN2D, ARID4B
